Set: Hspa9 heterocygotic for Hspa9+/- mouse GSE65588 sample 1344
Species: Mus musculus
Database: Enrichr library Gene Perturbations from GEO
Study: GSE65588
Set type: genes differentially expressed after knockdown, knockout, mutation or overexpression of the named gene
Resource: http://www.ncbi.nlm.nih.gov/geo/

Up-regulated or higher (209):
7330403C04Rik, 9030619P08Rik, Abi2, Ccr9, Adam8, Adgre1, Adgrg1, Adgrg3, Adgrg7, Adprhl1, Aif1, Alox5ap, Ank3, Anpep, Anxa1, Arpp21, Asns, Atp2b4, Atp6v0d2, Bex1, Bhlha15, Bst2, C3ar1, Cacna2d1, Cad,
Casp7, Ccl2, Ccl3, Ccl6, Ccl9, Ccr2, Cd300c, Cd63, Cd68, Cd7, Cd9, Cdh1, Cdkn1a, Cish, Ckb, Clec12a, Clec4b1, Clec4d, Clec7a, Clgn, Cln6, Cox6a2, Coxfa4l3, Crlf1, Csf1r,
Cst7, Ctsd, Ctsk, Ctsl, D630039A03Rik, Dntt, Dock9, Efhd1, Egln3, Elovl6, Enc1, Eng, Enpep, Erdr1x, Erg, Fads2, Fam20c, Fasn, Fcer1g, Fmnl2, Foxc1, Frmpd2, Fyb1, Gar1, Gfi1b,
Gfra2, Gldc, Gm5111, Gnb4, Gng4, Gpnmb, Grb7, Gria3, H19, H2-Q6, H2-Q8, Hexa, Heyl, Hid1, Hivep3, Hk1, Hk2, Hmces, Hspb8, Htra3, Ier3, Ifitm1, Ifitm2, Ifitm3, Ift43,
Igf1, Igf1r, Impdh1, Inppl1, Itgam, Itgax, Kit, Klrd1, Lag3, Lair1, Lap3, Lat, Lcn2, Lgals3, Lgals3bp, Lilrb4a, Lilrb4b, Lpl, Lrrn4, Ly6a, Ly6k, Lyz2, Mfge8, Mgll, Mir133a-2,
Mmp12, Mmp13, Mmp19, Mmp8, Mpeg1, Mpo, Mpzl2, Mtor, Muc13, Myh10, Myo1f, Nceh1, Nkg7, Myc, Nol4l, Npy, Nrxn2, Nt5dc2, Or10d4b, Pag1, Pcbd1, Pdzd2, Pfkl, Pgr, Pak1,
Plaat3, Plcg1, Plxnd1, Ppic, Pprc1, Prkch, Prrg4, Ptpn14, Rab7b, Ramp3, Rgcc, Rgl1, Rnase12, Rogdi, S100a1, S100a4, S100a8, S100a9, Sapcd1, Scamp1, Scube3, Selenbp1, Sema4a, Sema7a, Semp2l2b,
Sestd1, Sh3bgrl2, Siglech, Sirpa, Slc43a1, Slc68a1, Smtnl2, Speer4a1, Ssc5d, Stxbp6, Sulf2, Tceal8, Tcf7l2, Tcstv2c, Tenm4, Tgfb3, Tgm2, Thbs1, Thy1, Timp3, Tmem176a, Tmem176b, Tmem37, Tmem59l, Tmem86a,
Tnfsf10, Tnfsf9, Trgv2, Trgv6, Ttpa, Tyrobp, Uaca, Vat1l, Wfdc17

Down-regulated or lower (391):
Iglc3, Mir181b-2, Pipox, P2ry10b, Zfp959, Fcrla, Fcrl1, Tmem163, Ap1s3, Cpm, Ighg3, Snora75, GMCL1L, Nipbl, Ssty1, Resf1, Ptbp2, Wfdc21, Gm10375, Mir297b, Vmn1r112, Tnfrsf13c, S1pr1, Dmxl1, Slamf7, Ighv1-72,
Lpxn, 3010003L21Rik, Gm14632, Ly96, Hspa9, H2bc27, Vmn1r100, Ms4a4a, Gm3579, Zfp986, Scai, Endou, Mir680-1, Gm3667, Gm20747, 1700056E22Rik, LOC637260, Srsy, Mir367, Swt1, Igkv6-23, Ap1s2, Gm5431, Vaultrc5, Zfp932,
Igkj1, Btbd35f2, Ighv1-53, Snord52, Kif21b, Gem, Plek, BC005561, Fbxl5, Mbip, Prss23, Ptpn4, Cd55, Vmn1r155, Rag2, Ssty2, Mir680-2, Top2b, Ankrd44, Mgat4a, Snord42b, Pnpla8, Pinlyp, Snord47, Tmem71,
Snora16a, Aspn, AA987161, BC061237, Gm14819, Thap6, Fbxo47, Marchf7, Relb, Vmn2r81, Myo5a, Snord33, Cnn3, Map3k20, Igkv4-68, Phf20l1, Bcar3, Trib2, Tmem255a, Arid4b, Serpina3f, 1700091H14Rik, Vmn1r93, H1f2, Cacna1e,
Zfp934, Tmem243, Btg1, Abhd17b, Plxnb2, V165-D-J-C mu, Phtf1os, Gh, Trp53inp1, Ciita, Tasl, Card11, Igkv4-80, Pdcd2, Ccnl1, Ighv1-26, Gm10670, Igha, Btbd35f5, Cd38, Serpinb1a, Mir15a, Pcgf1, Ighm, Gm20806,
Ms4a1, Lmo4, Cd69, Ralgps2, Pdcd4, Pik3c2b, Med13, Zfp280d, Mir374b, Sertad3, Samhd1, Zfp943, Mir302b, Polm, Glcci1, Igkv5-43, Serinc5, Igkv6-15, Vmn1r152, Zfp982, B3gnt5, Gm20831, Med7, Or4a80, Gm20854,
Nfkbid, Samd9l, Or8d1, Ighv14-2, Cnr2, A630001G21Rik, Snord116, Or4k37, Igkv4-55, H60b, Mucl1, Manea, Il21r, Cd74, LOC433053, Dusp6, Arap2, Csprs, Bhlhe41, Snora28, Snord57, Gucd1, Snora69, Zfp960, Cd40,
9930111J21Rik2, H2-Eb1, Ppp3ca, Or4e1, Il18, Trappc2, Ccer1, Igkv1-135, Zfp987, Vmn1r148, Il4i1, Dcbld1, Snord73b, Tsc22d3, Zfp1008, Ifi209, Esco1, Lmbr1l, Arhgap17, H2-DMb2, Or14j6, Tead1, Rapgef6, Sp100, Sgms1,
Zfp69, Cbr3, Btla, LOC100505155, Trim59, Zfp942, Zfp935, Cd48, Mctp2, Tasl2, Snora36b, Scarna13, Rasgrp1, Potefam3a, Eps8, Vmn1r-ps79, Dusp10, Tmsb15l, Ighv3-6, Gm12238, Klhdc2, Myl4, Dnase1l3, Cep70, Tcp11l2,
Tmem161b, Gm20852, Lncpint, Adck1, Ccng2, Erbin, Btg2, H2-Aa, Hes1, Snord61, Kbtbd3, Rbm12b2, Igkc, Dusp16, Ly86, Cytip, Tnfsf8, Eif1ad7, Igkv8-30, Prdm1, Mup1, Pnet-ps, Carf, Tstd3, Snord82,
Rnase6, Rock1, Cd2, Gvin4, Dnajb9, Zfp518a, Gimap3, Snord58b, Ccr7, Btbd35f12, Depdc1a, Dgka, Gm20809, Gm614, Dram2, Ltb, Ceacam1, Mir1839, Amn1, Tubb2b, Bfsp2, Ncf1, Snora5c, Sema4b, P2ry10,
B930036N10Rik, Ell2, Gm16405, Tiparp, Or6c211, Zfp944, Snora74a, Lyn, LOC435333, Snord34, Snora44, Mir302a, Fundc1, Bank1, Rgs2, H2-Ab1, Atp11c, Ehd2, Nae1, H2-Ob, Fcgr2b, 3830403N18Rik, Hspa2, Igkv10-96, Tlr1,
Nfkbia, Zfp40, Actr3b, Slc9a7, Dcpp2, Or5p73, Zfp991, Cobll1, Chst15, Cxcr4, Klf2, Dleu2, Nyx, Mir421, Adrb2, Susd3, Umad1, Rnpc3, Zdhhc2, Arrdc3, Pgm2l1, Rgs18, Speer8-ps1, 6330407A03Rik, Prkce,
Dennd1c, Zfp160, Angptl1, Apobec1, Gm3604, Adam19, Stac2, Nlrc4, Gm10759, Opn3, Ifi30, Gm20865, Igkv1-117, Fcmr, Mospd1, Snora23, Blvrb, Mir186, Chm, Hint3, Snord14e, Vmn1r114, Vmn1r157, Igkv4-59, Zfp119a,
Rny1, Snora19, Zfp7, Trim12c, Card6, C1galt1, Il2ra, Niban3, Pim2, Zfp62, Snord1b, Stard6, AI504432, Ms4a4c, Igkv9-120, Rb1, Zbtb37, Osgepl1, Stk17b, Dok3, Tmed5, Peli1, Mir130a, Sfxn4, Zfp781b,
Fmnl1, Gm20917, Rag1, Cnn2, Slamf6, Snord35a, Septin10, Igk-V28, Kmo, Trim12a, Gm20877, Cd22, Gm4297, Vmn1r132, H3c7
